Set: amoxicillin DB01060 rat GSE2354 sample 2678
Species: Rattus norvegicus
Database: Enrichr library Drug Perturbations from GEO
Study: GSE2354
Set type: genes differentially expressed after treatment with a drug or compound
Resource: http://www.ncbi.nlm.nih.gov/geo/

Up-regulated or higher (169):
Acads, Actb, Actg1, Adh1c, Afg3l2, Amy2a3, Aoc1, Aplp2, Arhgdib, Arrdc4, Atp5f1a, Atp5f1b, Atp5f1d, Atp5f1e, Atp5mk, Btg1, Calml4, Cd74, Cdh17, Cel, Cela1, Cela2a, Cert1, Cipc, Clca1,
Cldn3, Clic1, Clps, Cmbl, Comt, Cox4i1, Cox7c, Cox8a, Cpa1, Cpa2, Cpb1, Cstb, Ctrb1, Ctrc, Ctrl, Eef1a1, Eno1, Epcam, Fau, Fcgbp, Fth1, Gcg, Glod4, Gpx4, Guca2a,
Hcfc1r1, Hexb, Hpgd, Hsd11b2, Hsd17b11, Hsd17b6, Klf3, Krt19, Krt8, Lad1, Lck, Ldha, Lgals4, Limd2, LOC100360507, C1h19orf33, LOC100362049, LOC100363838, Gpr15lg, Dpp3l1, Rpl37a-ps12, Cox7a1, Rps2-ps42, Cox6b1, Lpl,
Lypd8, mt-Co1, mt-Co2, mt-Cytb, mt-Nd1, mt-Nd2, Mt1a, Mt2, Myl9, Ndufb4, Nfe2l2, Ca2, Pigr, Pla2g1b, Pllp, Plpp2, Pnlip, Pnliprp1, Prss1, Prss3, Pycard, Pyy, Rack1, Reep5, Retnla,
Rnase1, Rpl10, Rpl11, Rpl12, Rpl13a, Rpl15, Rpl17, Rpl18, Rpl18a, Rpl22, Rpl23, Rpl23a, Rpl27a, Rpl28, Rpl3, Rpl30, Rpl31, Rpl32, Rpl35, Rpl4, Rpl41, Rpl5, Rpl7, Rpl7a, Rpl9,
Rplp0, Rplp1, Rps10, Rps12, Rps13, Rps14, Rps15, Rps16, Rps17, Rps19, Rps2, Rps21, Rps23, Rps27, Rps29, Rps3, Rps4x, Rps5, Rps6, Rps7, Rsrp1, Selenbp1, Serf2, Slc25a5, Slc40a1,
Smim20, Smim24, SPINK3, Spint2, Sycn, Tff3, Thap4, Tmigd1, Tmsb4x, Tmt1a, Tnfrsf14, Tcrb, Tsc22d1, Ttc1, Txn1, Uba3, Ubb, Ubc, Zg16

Down-regulated or lower (431):
Abi3bp Acadl Acta2 Actn1 Actn4 Actr2 Ahnak Akr1a1 Alas1 Ano6 Anxa1 Anxa2 Anxa5 Anxa8 Ap2m1 Aprt Aqp3 Arcn1 Arf1 Arf4 Arfgap3 Arl2bp Arl8b Arpc1b Arpc3
Arpc5 Atp12a Atp1a1 Atp1b1 Atp2a3 Atp2b1 Atp5f1c Atp5mc1 Atp5mc3 Atp5pb Atp5pf B2m Bgn Bpnt2 C1qbp C1s Ca4 Calm1 Calr Calu Cap1 Capns1 Caprin1 Capza1 Cavin3
Ccdc80 Ccn2 Ccnd2 Ccnd3 Cct4 Cd14 Cd151 Cd164 Cd24 Cd55 Cd59b Cd63 Cd81 Cd9 Cdc50a Cdk4 Chmp5 Ciapin1 Clca4 Cldn7 Clic4 Cltc Cmpk1 Cnbp Cnn1
Cnn3 Col1a1 Col1a2 Col4a1 Col5a2 Col6a2 Copa Copz1 Coro1c Cox5a Cox6a1 Cpe Creld2 Crip1 Csrp1 Cst3 Ctsb Cxcl14 Cyc1 Cycs Dad1 Dbi Dcn Ddx3x Des
Dlst Dmpk Dnaja2 Dsp Duox2 Dynll1 Eef1b2 Eef1g Ehd2 Ei24 Eif2s2 Eif4h Eif5a Elavl1 Eln Elob Emp1 Erh Ets2 Ezr F11r F2r Fam111a Fam120a Fat1
Fbl Fbn1 Fermt2 Fkbp2 Flna Flnb Fn1 Fstl1 Fxyd4 G6pd Gabarap Gars1 Gdi2 Glo1 Gnai3 Gnas Gne Gnpnat1 Golm1 Gprc5a Gpx2 Gpx3 Gramd2b Grem1 Grina
H1f0 H2az1 HBA1 Hbb-b1 Hmgb2 Hmgcs1 Hmgn1 Hnrnpa0 Hnrnpa3 Hnrnpab Hnrnph1 Hnrnpk Hnrnpl Hopx Hsd3b2 Hsp90aa1 Hsp90b1 Hspa1b Hspa5 Hspa8 Hspb6 Hspd1 Hspe1 Hsph1 Idh2
Ifitm1 Ifitm3 Igfbp2 Igfbp7 Inf2 Irf2bp2 Itgb1 Ivns1abp Jpt1 Jup Kank1 Kdelr1 Klf5 Klf6 Kras Krt18 Krt20 Lamc1 Laptm4a Laptm4b Lgals1 Lgals3 Lima1 Litaf Lmna
LOC100910973 LOC100912446 LOC257642 Hbb-bt Lpo Lrrc58 Lrrc59 Lta4h Ltbp4 Lum Manf Mcpt1 Mdh1 Mdh2 Mfap5 Mfge8 Mgp Micos10 Mmp14 Morf4l1 Morf4l2 Mrfap1 mt-Nd3 Muc13 Muc2
Muc17 Myadm Myh11 Myl12b Nadk Nans Nckap1 Ndufb3 Nedd4 Nedd8 Net1 Nid1 Nme2 Nnt Nono Nop10 Nptn Ca1 Nucleolin Oaz1 Odc1 Ogdh P4hb Pabpc4 Pbx3
Pcbp2 Pcna Pdcd5 Pdcd6 Pdia3 Pdia6 Pdlim1 Pebp1 Pgam1 Pgm5 Pitpna Pla2g2a Plaat3 Plac8 Plec Plekhb2 Plet1 Plod2 Plp2 Plvap Pmp22 Pnp Pomp Ppp1r12b Ppp2cb
Prdx2 Prnp Prr13 Psap Psma1 Psma2 Psma6 Psmb1 Psmc2 Ptbp1 Ptges3 Ptk7 Ptma Ptms Ptn Ptp4a1 Pxdn Pygb Rab11a Rab1a Rab28 Rab2a Rac1 Rad21 Rad23b
Ran Rap1b Rars1 Rbbp7 Rbx1 Reep3 Reg3b Rexo2 Rheb Rhoa Rhob Rpl26 Rpl29 Rpl36al1 Rpl38 Rpl8 Rpn1 Rpn2 Rps15a Rps20 Rraga Rrm2 RT1-Da Rtn4 Rybp
S100a10 S100a11 S100a14 S100g Sar1a Sat1 Scoc Scpep1 Sdcbp Sdf2l1 Sec13 Sec23b Sec24d Septin2 Serbp1 Serinc3 Serpinb1a Set Sf3b3 Sf3b4 Sgk1 Sh3bgrl3 Slc12a2 Slc25a3 Slc25a4
Slc26a3 Slc37a1 Slc50a1 Slc6a8 Slmap Snrpel1 Snx3 Sparc Sparcl1 Spcs1 Sptan1 Sptssa Sqor Ssr2 Ssr4 St14 St6galnac6 Stt3b Sumo3 Sval1 Sypl1 Tacc1 Tagln Tagln2 Tardbp
Tax1bp1 Tceal9 Tcp1 Timp1 Tm9sf1 Tm9sf4 Tmbim1 Tmco1 Tmed10 Tmem109 Tmem123 Tmem176a Tmem176b Tmprss2 Tnc Tnfrsf1a Tns1 Tnxb Tomm20 Tp53inp2 Tpm1 Tpm2 Tra2a Tra2b Tsen34
Tspan1 Tspan3 Ttc3 Tuba1c Tubb5 Tubb2a Tubb4b Tubb6 Tufm Txnip Uba1 Uba2 Ubap2 Ubr5 Ugp2 Uqcrb Uqcrc1 Uqcrfs1 Vcl Vcp Vdac2 Vim Xbp1 Ywhae Ywhag
Ywhah Ywhaq Ywhaz Zfp36l1 Zmynd11 Zyx
